Organism: Homo sapiens
Source: Enrichr library LINCS L1000 Chem Pert
Set type: genes differentially expressed after treatment with a drug or compound
Resource: https://clue.io/

Up-regulated or higher (120):
ABCA4, ACOT9, ACTL7A, ADCY2, ADH5, ADSL, AHR, ALDH3A2, ALDH4A1, AP2S1, AP3S2, APC2, APEH, APOD, APOE, ARHGAP19, ARHGAP22, ARHGAP35, ARMH3, ASH1L, ASMT, ASMTL, BCR, BIRC2, BLOC1S1,
BMP8B, BRAP, CASC3, CASP1, CASP10, CBLL1, CD164, CD40, CD55, CD74, CD84, CDC40, CDC42EP1, CDKN2D, CEP83, CGREF1, CHRNA9, CHUK, CLDN7, CLSPN, CNPPD1, COCH, CREB1, CREBBP, CTTN,
CUL3, CYP3A43, CYP4F11, DBP, DCAF11, DGCR6L, DYRK2, ECHDC2, EDDM3B, ELK1, ENTPD4, FAIM, FAM135A, FAM163A, FLJ42627, FOXG1, FSTL3, GADD45B, GHR, GNL3L, GRK6, GRN, GTF2H3, GUCY1B1, GUF1,
GYPA, GYS1, GZMK, HEMK1, HES1, HTR3A, IDH2, INF2, ING1, ISYNA1, ITCH, ITGA4, JPT2, KCNJ12, KIF2C, MAPRE3, MIR9-1HG, MPC2, NKAPD1, NOS3, NOSIP, NPAS2, NR1H2, NTRK2, P4HTM,
PKP3, PPARG, PPP2R5D, PSMB8, RAB27A, RAP1GAP, REX1BD, RRP1B, SIRT3, SLC2A6, SLC5A6, SNCA, SND1-IT1, STIMATE, SUGCT, TCP11L1, TIMCC, TMED10, TMEM258, TRIM13

Down-regulated or lower (117):
ACOT13, ADARB1, ADCY1, AFF1, AGXT, AJAP1, ALDOA, ANKRD12, ANKRD36BP2, APOE, APPBP2, ARHGEF40, ASB1, ATP1B1, ATP5MJ, ATP6V1D, BAD, BCAR3, BEND5, C2CD2, C6orf62, CACNA1I, CASKIN2, CD7, CD81,
CD86, CDC42, CENPA, CETN3, CHIC2, CLEC7A, CLN3, CNIH1, CNOT3, CNOT8, CNTLN, COA1, CRB1, DAXX, DECR2, DLX4, EDA2R, EIF5A, ELAVL1, ELMO1, EP300, ESRRA, FERMT2, FGF18, FKBP4,
GABRG2, GABRR2, GFI1B, GGNBP2, GJD2, GMIP, GPLD1, GRK3, H2AC8, HAX1, HGF, HIF1AN, HK1, HROB, IARS2, IFI44L, IGFALS, INPP1, ITCH, KIFBP, LAMB4, LMX1B, LSR, MEAK7, MYL9,
NPEPL1, NQO2, OR7C1, OXCT1, PGRMC1, PHC1, PKLR, PLEKHH3, PLXNA1, PSORS1C2, PTPN21, REEP4, RGS5, RPA1, RPL18, RREB1, SEC61A2, SIKE1, SLC26A1, SNTB2, SOX11, SSTR3, STAMBP, TCF12, TMT1A,
UBE2L6, WASF3, WNT7A, WSB2, ZDHHC6, ZNF787, ZNF79, ZNF93, ZNHIT2, ZNHIT3, ZNHIT6, ZNRF4, ZRSR2, ZSCAN12, ZSCAN16, ZYX, ZZEF1

Gene list: CPC012 A549 24H-BRD-K81795824-10.0
